MGS347 Human adult insulin resistant TZD PPAR gamma ligand treated 3mo v healthy GSE13070
Homo sapiens, Enrichr library SysMyo Muscle Gene Sets

Study: GSE13070
Set type: genes differentially expressed in disease samples or models against controls
Resource: http://sys-myo.rhcloud.com/

Up-regulated or higher (52):
ACAA2 ANK3 ASF1B ASS1 BNIP3 BNIP3L BTNL9 C12orf75 CAT CCDC178 CCN5 CILP CRIM1 CYP26B1 CYP4X1 DACT1 DPT EFHD1 FABP4 FBLN5 FEZ2 FOXO1 GAPVD1 GPAM HSPA2
IP6K2 KLF5 LIMCH1 MAST3 MFAP5 MGST1 MMD NDRG2 NUP98 OLFM2 PAM PBXIP1 PDK3 PGLYRP4 POGZ PRDX1 RBP7 RP11-545E17.3 SLC16A10 SLC38A4 SMARCA1 SNX7 TFAP2E TMBIM6 TMT1A
TRBV5-2 TXNIP
